# Prestwick-983-6520

Organism: Homo sapiens
Source: Harmonizome dataset CMAP Signatures of Differentially Expressed Genes for Small Molecules
Set type: small molecule perturbation
Association: gene-small molecule associations by differential expression of gene following small molecule perturbation
Measurement: gene expression by microarray

Increased expression (98):
- PITX1 (paired like homeodomain 1)
- NF2 (NF2, moesin-ezrin-radixin like (MERLIN) tumor suppressor)
- MST1L (macrophage stimulating 1 like (pseudogene))
- DTX2 (deltex E3 ubiquitin ligase 2)
- BMP2 (bone morphogenetic protein 2)
- GNPTAB (N-acetylglucosamine-1-phosphate transferase subunits alpha and beta)
- IL33R (interleukin 33 receptor)
- CD7 (CD7 molecule)
- GLUL (glutamate-ammonia ligase)
- RAC2 (Rac family small GTPase 2)
- PCDHGA10 (protocadherin gamma subfamily A, 10)
- ALS2CL (ALS2 C-terminal like)
- UTRN (utrophin)
- REM1 (RRAD and GEM like GTPase 1)
- DLG5 (discs large MAGUK scaffold protein 5)
- STX5 (syntaxin 5)
- PPFIBP2 (PPFIB scaffold protein 2)
- FRMD4A (FERM domain containing 4A)
- HNRNPUL2 (heterogeneous nuclear ribonucleoprotein U like 2)
- ZNF75D (zinc finger protein 75D)
- AQP3 (aquaporin 3 (Gill blood group))
- ZNF639 (zinc finger protein 639)
- PHLDB1 (pleckstrin homology like domain family B member 1)
- KRT17 (keratin 17)
- ZNF711 (ZFX family zinc finger ZNF711)
- MAOB (monoamine oxidase B)
- SLC7A1 (solute carrier family 7 member 1)
- CCDC71 (coiled-coil domain containing 71)
- SEMA6D (semaphorin 6D)
- TTC38 (tetratricopeptide repeat domain 38)
- PRR4 (proline rich 4)
- PPIL2 (peptidylprolyl isomerase like 2)
- GALC (galactosylceramidase)
- ALOXE3 (arachidonate epidermal lipoxygenase 3)
- ICOS (inducible T cell costimulator)
- PTGIS (prostaglandin I2 synthase)
- RGS3 (regulator of G protein signaling 3)
- ERCC2 (ERCC excision repair 2, TFIIH core complex helicase subunit)
- HYAL4 (hyaluronidase 4)
- ST3GAL4 (ST3 beta-galactoside alpha-2,3-sialyltransferase 4)
- GSTCD (glutathione S-transferase C-terminal domain containing)
- PRKCA (protein kinase C alpha)
- SVEP1 (sushi, von Willebrand factor type A, EGF and pentraxin domain containing 1)
- MST1 (macrophage stimulating 1)
- ATP2B2 (ATPase plasma membrane Ca2+ transporting 2)
- CCDC40 (coiled-coil domain 40 molecular ruler complex subunit)
- SEMA3B (semaphorin 3B)
- NR2F1 (nuclear receptor subfamily 2 group F member 1)
- DLGAP4 (DLG associated protein 4)
- GREB1 (growth regulating estrogen receptor binding 1)
- RIN1 (Ras and Rab interactor 1)
- TMEM40 (transmembrane protein 40)
- FRMD4B (FERM domain containing 4B)
- RARRES2 (retinoic acid receptor responder 2)
- DLC1 (DLC1 Rho GTPase activating protein)
- PLK3 (polo like kinase 3)
- MAX (MYC associated transcriptional regulator X)
- SLC22A7 (solute carrier family 22 member 7)
- KIAA0232 (KIAA0232)
- H6PD (hexose-6-phosphate dehydrogenase/glucose 1-dehydrogenase)
- QKI (QKI, KH domain containing RNA binding)
- PHKG1 (phosphorylase kinase catalytic subunit gamma 1)
- MRTFA (myocardin related transcription factor A)
- CD6 (CD6 molecule)
- CHRNA2 (cholinergic receptor nicotinic alpha 2 subunit)
- WDR91 (WD repeat domain 91)
- MED25 (mediator complex subunit 25)
- INCENP (inner centromere protein)
- ADAM20 (ADAM metallopeptidase domain 20)
- KCNJ5 (potassium inwardly rectifying channel subfamily J member 5)
- PPP1R14D (protein phosphatase 1 regulatory inhibitor subunit 14D)
- DST (dystonin)
- TBXA2R (thromboxane A2 receptor)
- FCN2 (ficolin 2)
- BCKDHB (branched chain keto acid dehydrogenase E1 subunit beta)
- PDIA2 (protein disulfide isomerase family A member 2)
- EXOSC1 (exosome component 1)
- PTPN11 (protein tyrosine phosphatase non-receptor type 11)
- DPT (dermatopontin)
- SLC6A6 (solute carrier family 6 member 6)
- CYLD (CYLD lysine 63 deubiquitinase)
- TNFRSF25 (TNF receptor superfamily member 25)
- MEP1B (meprin A subunit beta)
- ZXDB (zinc finger X-linked duplicated B)
- PLAUR (plasminogen activator, urokinase receptor)
- MST1R (macrophage stimulating 1 receptor)
- SCN11A (sodium voltage-gated channel alpha subunit 11)
- TAOK1 (TAO kinase 1)
- ADGRG1 (adhesion G protein-coupled receptor G1)
- RBP4 (retinol binding protein 4)
- DOK4 (docking protein 4)
- MAGEB2 (MAGE family member B2)
- MTMR8 (myotubularin related protein 8)
- CHI3L2 (chitinase 3 like 2)
- TULP1 (TUB like protein 1)
- CADM3 (cell adhesion molecule 3)
- KRT6B (keratin 6B)
- CAPZB (capping actin protein of muscle Z-line subunit beta)

Decreased expression (99):
ADTRP, ALOX15, ARHGAP24, ATP8B2, BAHD1, BBC3, BEX4, BIRC7, CACNG1, CCDC69, CDKL3, CEP85, CHRNB2, CHST8, CRLF1, CYP7B1, DNAJC28, DYSF, DZANK1, EAF2, EEF2KMT, EGFL7, ELSPBP1, ENO3, ENTREP1,
ERCC5, EVPL, FAM110B, FARP2, FBRS, FHIP2B, FLJ22184, FURIN, GATA4, GIT1, GNG4, GNL1, GUCY1B2, HIVEP3, HOXA4, IMPG2, INPP5J, ITGA3, KCNS1, KDM5C, LAMB3, LIME1, LLPH, LZTFL1, MAP3K1,
MRNIP, MT1HL1, MTA2, MTSS2, NKX3-2, NNAT, NPM3, NR1H3, NRGN, NUDT18, ONECUT2, PADI1, PARD6A, PDE12, PDE8B, PDGFD, PIGQ, PLCB3, PLEKHG6, PLEKHO2, PRAMEF10, PTPRCAP, RHBG, RIN2, RLN1,
RNF31, RPAP2, RTL10, SCN10A, SETMAR, SLC12A9, SLC17A5, SLC20A2, SLC39A1, TCTN1, VEGFC, VPS11, WDR19, WNT10B, XYLT2, ZBTB22, ZDHHC14, ZFHX2, ZMAT5, ZNF212, ZNF219, ZNF573, ZNF747, ZNF750
